Differentially Expressed Genes In HdhQ111 C57BL/6J Mice (Late Age Window) GSE88920
Homo sapiens, Enrichr library HDSigDB Human 2021

Study: GSE88920
Set type: gene signatures collected for Huntington's disease research
Resource: https://www.hdinhd.org/

Genes (48):
RPRM, CYP2A7, CYP2A13, PCDH20, TMEM114, GRIN3B, IL17RC, PDE10A, IFI27L2, SFMBT2, PIPOX, IDO1, PLK5, DMKN, SCN4B, SLITRK6, IFI27L1, TNNT2, ATP6V1C2, TNNT1, DDIT4L, ARHGEF39, UPB1, WT1, SEC14L3,
IL2RB, SPATA21, CLSPN, CNR1, ADORA2A, GRM4, CPNE9, KRT9, IFI27, WNT8B, SERPINB1, SLC4A11, NTS, HRK, PTPRVP, PTPN7, RYR1, TMPRSS6, NRN1L, KCNG1, PHEX, GPX6, CYP2A6
